Gene set: CPC019 MCF7 24H-BRD-K83816656-10.0
Species: Homo sapiens
Database: Enrichr library LINCS L1000 Chem Pert
Set type: genes differentially expressed after treatment with a drug or compound
Resource: https://clue.io/

Up-regulated or higher (48):
AASS, ABCA6, ACTL7A, ADCYAP1, ADD3, ADH5, AKIRIN2-AS1, APEH, ARHGAP22, ARID4B, BRD3OS, CAPRIN1, CCDC144A, CDC20, CEP76, CLCNKB, CPD, DBP, DECR2, DICER1, DYNC1LI2, GAPDH, GTPBP8, IDUA, IGF1R,
IMPG1, INVS, JAG2, KBTBD11, KIF17, L1CAM, MAPRE3, MARS1, MGRN1, MRPL15, MUSK, NEMP1, OR1D2, PIN1P1, PLS1, PPP2R5B, PTK2B, RELB, RNF34, SRCAP, TCP11L1, UGT8, USP22

Down-regulated or lower (20):
BSPRY BCAP29 P2RY13 TIMM17B EED COBLL1 CASP3 CYP4A11 GABRQ ARRB2 CHI3L1 INPP1 GPR135 CAPRIN2 DDX19A ZNF451 ALDH9A1 COASY DUSP4 MOG
